Set: LY-294002-2676
Species: Homo sapiens
Database: Harmonizome dataset CMAP Signatures of Differentially Expressed Genes for Small Molecules
Set type: small molecule perturbation
Association: gene-small molecule associations by differential expression of gene following small molecule perturbation
Measurement: gene expression by microarray

Increased expression (98):
LLPH, AURKA, CASK, ICOSLG, ICAM1, RHBDD3, IGHG1, L3MBTL1, FOXO4, FDXR, UBE2I, FAXDC2, LMF1, KCTD20, BTF3P11, MUC5AC, BLZF1, GK3, RTEL1, PRKCQ, LPP, SEL1L, ABHD2, PPP4R4, ACBD4,
CHST8, RGS5, XRCC6, DGCR8, HOXC4, CATSPERB, IFI6, PLCD1, AMDHD2, TRAFD1, RHOB, ARL4C, KANSL1L, GPR21, PTGER3, SDHB, BCORL1, LRP2, SGK2, PHACTR1, ST7L, RDX, CDHR1, RPGRIP1L, MRTFB,
TRD, PHF8, CTNNA1, QKI, HOXA1, DCAF17, PLA2G6, TMEM63A, STAP1, PHTF2, PLCE1, PURG, CLIC2, SAFB, GOLGA8A, SLC24A1, NR4A2, KCNJ13, SKP2, HNF4A, GPRIN2, PTPN2, CYP2C9, EMP1, RBM42,
SCN4A, EGR4, B4GALT6, FCMR, RERE, CCDC57, CCL13, ZNF589, EFNB2, CALD1, ATN1, DDAH2, CEP295, ZNF34, HOXA11, SULT2B1, NXN, HIPK3, MYO7A, HOXA10, SYNPO, FBLN1, SMAD5

Decreased expression (97):
- CPNE7 (copine 7)
- PRF1 (perforin 1)
- PRSS53 (serine protease 53)
- CDON (cell adhesion associated, oncogene regulated)
- FRMPD1 (FERM and PDZ domain containing 1)
- PDE6C (phosphodiesterase 6C)
- KLF13 (KLF transcription factor 13)
- UPB1 (beta-ureidopropionase 1)
- PKD2L2 (polycystin 2 like 2, transient receptor potential cation channel)
- CNN1 (calponin 1)
- TCTN1 (tectonic family member 1)
- SYTL2 (synaptotagmin like 2)
- CASP5 (caspase 5)
- BTF3P12 (basic transcription factor 3 pseudogene 12)
- TNFSF9 (TNF superfamily member 9)
- ZNF623 (zinc finger protein 623)
- PKD1L1-AS1 (PKD1L1 antisense RNA 1)
- PLAT (plasminogen activator, tissue type)
- DEFB1 (defensin beta 1)
- ZNF408 (zinc finger protein 408)
- TIGD6 (tigger transposable element derived 6)
- HNRNPA3P1 (heterogeneous nuclear ribonucleoprotein A3 pseudogene 1)
- OR2F1 (olfactory receptor family 2 subfamily F member 1)
- DTX2 (deltex E3 ubiquitin ligase 2)
- SULT1B1 (sulfotransferase family 1B member 1)
- MNX1 (motor neuron and pancreas homeobox 1)
- RNF19A (ring finger protein 19A, RBR E3 ubiquitin protein ligase)
- ADGB (androglobin)
- CD82 (CD82 molecule)
- ITGA10 (integrin subunit alpha 10)
- MRAS (muscle RAS oncogene homolog)
- CBLIF (cobalamin binding intrinsic factor)
- RAB13 (RAB13, member RAS oncogene family)
- TMEM184B (transmembrane protein 184B)
- FOSL1 (FOS like 1, AP-1 transcription factor subunit)
- FBXL2 (F-box and leucine rich repeat protein 2)
- NLGN1 (neuroligin 1)
- LIME1 (Lck interacting transmembrane adaptor 1)
- PLA2G1B (phospholipase A2 group IB)
- RTL8A (retrotransposon Gag like 8A)
- ZBTB25 (zinc finger and BTB domain containing 25)
- SMPD2 (sphingomyelin phosphodiesterase 2)
- CA11 (carbonic anhydrase 11 (inactive))
- LY6D (lymphocyte antigen 6 family member D)
- IL1RAPL2 (interleukin 1 receptor accessory protein like 2)
- BCAR3 (BCAR3 adaptor protein, NSP family member)
- CCDC92 (coiled-coil domain containing 92)
- SV2A (synaptic vesicle glycoprotein 2A)
- OVGP1 (oviductal glycoprotein 1)
- SMR3A (submaxillary gland androgen regulated protein 3A)
- TRPV6 (transient receptor potential cation channel subfamily V member 6)
- RAC3 (Rac family small GTPase 3)
- TIAM2 (TIAM Rac1 associated GEF 2)
- ADAM2 (ADAM metallopeptidase domain 2)
- TNFRSF8 (TNF receptor superfamily member 8)
- KHDRBS2 (KH RNA binding domain containing, signal transduction associated 2)
- MRPS18C (mitochondrial ribosomal protein S18C)
- CPTP (ceramide-1-phosphate transfer protein)
- CLCN2 (chloride voltage-gated channel 2)
- C1RL (complement C1r subcomponent like)
- MTHFSD (methenyltetrahydrofolate synthetase domain containing)
- CLDN3 (claudin 3)
- ASGR2 (asialoglycoprotein receptor 2)
- C8A (complement C8 alpha chain)
- ZCWPW1 (zinc finger CW-type and PWWP domain containing 1)
- ARHGEF38 (Rho guanine nucleotide exchange factor 38)
- FLT4 (fms related receptor tyrosine kinase 4)
- C22orf46P (chromosome 22 open reading frame 46, pseudogene)
- CGA (glycoprotein hormones, alpha polypeptide)
- NAG18
- CCL27 (C-C motif chemokine ligand 27)
- KDM8 (lysine demethylase 8 (putative))
- P2RY6 (pyrimidinergic receptor P2Y6)
- HPR (haptoglobin-related protein)
- KLF1 (KLF transcription factor 1)
- ZNF219 (zinc finger protein 219)
- SPATA1 (spermatogenesis associated 1)
- GNA12 (G protein subunit alpha 12)
- TRMT9B (tRNA methyltransferase 9B (putative))
- ELMO3 (engulfment and cell motility 3)
- HYAL2 (hyaluronidase 2)
- TNS2 (tensin 2)
- APOC4 (apolipoprotein C4)
- TNFRSF12A (TNF receptor superfamily member 12A)
- GPR68 (G protein-coupled receptor 68)
- TMEM212 (transmembrane protein 212)
- IDI2-AS1 (IDI2 antisense RNA 1)
- FGF23 (fibroblast growth factor 23)
- FZD4 (frizzled class receptor 4)
- SETD1A (SET domain containing 1A, histone lysine methyltransferase)
- ENTPD5 (ectonucleoside triphosphate diphosphohydrolase 5)
- DDX6 (DEAD-box helicase 6)
- MTSS2 (MTSS I-BAR domain containing 2)
- TAGLN (transgelin)
- SCD5 (stearoyl-CoA desaturase 5)
- H3C8 (H3 clustered histone 8)
- KIAA0319L (KIAA0319 like)
